GSE192870 2 V 3 PALBOCICLIB HUMAN
Homo sapiens, Enrichr library RummaGEO DrugPerturbations 2025

Study: GSE192870
Set type: genes differentially expressed after treatment with a drug or compound
Resource: https://rummageo.com/

Up-regulated or higher (1181):
MTHFR, IRAK2, TMEM17, SERAC1, ZNF425, SSTR1, SAT2, C1orf50, BBS9, CRTAC1, GSN, MAST4, ARFGEF1, CYP1A1, UBE2H, TMEM266, RNF146, IGFN1, SV2B, ZNF554, FOLR2, ABCG1, ADIPOQ, ALX4, TTC3,
JHY, GSTA4, TCTA, YPEL2, COLEC10, ATP7B, WIPI2, EVI5, INTS3, PPIC, RNF13, SH3PXD2A, CFAP61, IL11RA, UBC, TSHZ2, MYO1F, NTSR1, MAGED2, VGLL4, TMEM86A, PBLD, ARRDC4, UCP2, DDX19B,
BORCS7, ERCC5, ABLIM3, BMERB1, ARSD, H2BC21, AVIL, GM2A, ZNF641, EGFL7, LYRM9, PELI2, BECN1, KCTD21, TDRP, MAGEA4, TXNIP, CIROZ, SLC44A2, CXXC1, LYZ, RAB40B, TERF2IP, LRMDA, GSX1,
PPM1N, SLC9A2, IQCN, SBF2, KSR2, TSHR, GSDMB, TP53INP2, TCP11L2, CFAP221, INHBB, URGCP, SPATC1, DAZAP2, PPARA, CALCOCO1, ELMO1, CCNDBP1, RCN1, DNASE1, JAKMIP3, ACOT8, CRMP1, ARID5B, SCAMP5,
MARK3, ALDH3A2, PROX2, ATP6V1E1, PRB2, PBX1, CFAP70, NEU4, CLSTN3, HAS2, SPRYD4, PHYH, STXBP1, ACCS, DHRS12, HHIPL2, FXYD3, BASP1, CLCN3, ZNF697, NPC2, CD8A, RAB6B, TMPRSS15, PCK1,
NIPAL3, UBFD1, MOAP1, PRSS36, TTLL3, PI16, PRKAG1, HMGCL, SH3RF1, TRNP1, ARSL, RASD1, IVD, ZBED2, TP53I3, TCAF1, IFI27L2, APOL2, SULT4A1, MXD1, COL24A1, KCNH2, C19orf38, NIPSNAP1, SDR16C5,
FOXO3, LRRC27, MUC4, MYO1E, ALDH1A1, GTF2IRD2B, TBC1D5, TNRC6B, GALNT11, SMPX, SARAF, FTO, KIF3B, MAML3, RINL, SEC22B, SLC37A1, ATP6V1H, NLRC3, ABAT, MSI2, SLC46A3, MTMR12, PRKCG, CSGALNACT1,
IGFBP5, CTSF, SDHC, VEPH1, ZNF43, CFAP68, LDHD, AGPAT3, MAGEA11, OMP, RAB5B, WBP1L, DYNC2H1, PLA2G4A, LIPC, KCNC3, SLC2A9, PLAAT3, GOLPH3L, NTN5, FOXO4, ATP6V0E1, LEF1, IGBP1, EPS8L2,
SERPINB1, SELENOM, MAGI3, NCALD, UNC80, ASS1, NEK6, CTNNB1, ARHGAP26, LIX1L, KIF3C, GLB1, GRAMD2B, QDPR, TMEM230, ENTPD3, ERV3-1, SLC6A14, CRYL1, GKN1, PRKCSH, PEX11B, MAF, GSTZ1, ODAM,
PRDX1, KCNJ10, HLA-E, SLFN12, CYSRT1, PLXDC2, ANTXR2, ACOT9, IGSF22, ZNF875, SLC35D2, MUC20, DPYSL4, VCP, TENT5B, SLC2A12, LPXN, ARL6IP5, DTX3L, PAFAH2, NIBAN3, CTNND1, TBC1D9, CACNA2D3, NMUR2,
PTPN6, SPG11, SMIM10L1, SLC26A9, EFR3A, LEKR1, ZNF608, AKR1C1, ICOS, CHRNG, SNX33, NKD1, RNF103-CHMP3, CACNB4, ZNF433, CHORDC1, RTL5, STEAP4, TIRAP, SLC16A2, PRR15, CASK, ARMC3, CPEB1, SEC14L1,
PIAS3, TSPYL1, REPS2, STAT2, ATG2B, PLEKHM1, SLC29A3, MB, STX3, LY6G6F, VAT1, PLPPR4, COQ10B, LEPROT, GABARAPL1, PRSS35, TSPAN31, H2BC5, F11R, CAVIN2, CACNA1F, IFIT2, LMBR1L, PRR5-ARHGAP8, CPAMD8,
SEZ6L2, SECISBP2L, C14orf119, PPP2R5B, MXRA7, DCST2, SLC6A16, SLC38A1, IFT43, NLGN3, MPLKIP, MTMR11, NEUROG3, SLC25A4, AHRR, PTPRU, CD82, PRUNE1, MALRD1, MVP, TUBA1A, SAMD12, SYNRG, RABL2A, TRPM4,
AMACR, THRB, MYO5A, ZNF367, CPA2, CA6, ITIH4, H3C7, TOMM34, SHC2, FUT2, CSAG3, PLEKHB1, HS3ST4, KRT20, ELL2, ACOT13, LGSN, TMEM125, TOM1, ST6GAL1, ITPR1, NGFR, MGAM2, MYCL,
PXMP4, PDCD4, TAF13, POF1B, BCL6, CALHM5, KIFAP3, BCL2L13, BAZ2B, HSPB2, ARMCX3, ASCC1, INSM2, SLC30A10, TMEM8B, FBXL20, RWDD2A, PLEKHH1, WNT5A, C1orf54, DCAF5, ZMYND8, SERPINB6, GCM1, FBXO8,
FAM120B, CHRDL1, IFIT3, NKAIN3, C2CD4A, ALDH2, YIPF1, WSB2, KLHL32, FBXO21, CRYAB, SEC23B, CAMK2A, LRRC46, ACAP1, ACVR1, NFASC, CCDC190, ATP10D, LSG1, KRT15, MRGPRG, COL4A6, RILPL2, CPT2,
MMRN2, ILDR1, PCDHB14, BARX2, BNIP5, TLR4, WDTC1, S100A6, FZD10, EPX, CDA, DNAJB13, TES, MICAL2, PCCA, GASK1B, KIDINS220, NTRK3, FAM114A1, GANC, DUSP3, F8, LY6G5C, CHMP1B, S100A4,
RASL11B, TMEM45B, KCNMA1, MADCAM1, FNBP1L, SMIM10L2B, TNFSF10, TMPRSS3, NSG1, TSPAN1, WDR37, EIF4G3, SUPT7L, TMCC1, PARVA, AHNAK, MTM1, SUMF1, OTOP1, PPARGC1A, PCDHB4, DCAF6, PCDHB10, GOLGB1, ACSS3,
TRIM73, PARVG, SPATA17, CAPN3, ZNF365, EMP3, GTF2H5, ALCAM, DLL1, BBS12, FAM237B, PPM1H, ECHS1, NAP1L2, IRF6, SMPD1, MSX2, DHRS9, MAGED1, KIF26B, RSPH1, SYN2, DYNC1I1, GGACT, STAT3,
USH1C, HBP1, PAPSS1, DRC11, PNMA8A, STAP2, ATOSA, CAPN1, RCAN2, ARHGEF7, WDR45, BAIAP2L2, C11orf71, DYSF, CHD6, CLIP3, GMIP, SLC26A1, PLA2G10, PROC, IGFL4, BBC3, ING4, NOL3, CPA5,
DRC9, IL1R2, FAM228B, CFLAR, SYT12, PENK, KDM4A, PPCS, COG6, DCP1B, PTGS1, UNC13B, SLC51A, NACAD, COMMD6, MEAK7, ASTL, LRRC71, TUFT1, PLXNB3, ZNF536, PDLIM1, BMP4, FAM186A, NRBP1,
AHCYL2, SELENOP, JAKMIP2, IDS, GABARAP, MTMR3, MCF2L, ZER1, COL28A1, RGS6, TMC4, TGM3, PARP9, GPR68, CUBN, MKNK1, SCN9A, PEAR1, AP5S1, TTYH1, MAP6, ATP9A, PGK2, BTBD9, PCYT1A,
VPS33B, COQ6, PRUNE2, VAMP8, DHRS1, DHX58, RNF10, PIP4K2C, KCNN4, FAM222B, UTS2R, GNPDA1, PNPO, ACYP2, TMCC3, GDF11, RRAGB, IFT38, LYPD6B, PTHLH, TM4SF1, RALGPS1, HEXIM2, DAAM1, ERCC1,
CNGB3, CEACAM1, GGH, TSC1, GPX3, USP28, NRXN3, IGF1, SLC18A2, APH1B, DOCK10, TSSK3, PITPNA, MYCBP2, SERPINB5, GYG1, PRR27, SNPH, TNFAIP2, EPSTI1, PBXIP1, LRBA, SGPP2, RNF11, HDDC2,
ABHD4, ZC3H11B, LTBP4, BDNF, TBCEL, SRRM3, SACK1F, BBS2, TRIM6-TRIM34, CTSO, CIRSR, CADPS, MLLT11, SUOX, PNRC1, JCAD, PCMTD2, PCGF3, RHBDF1, NOD2, EBF1, TNKS, C1QTNF6, SPTBN4, SMAD1,
USP40, TFG, TSPOAP1, SDCBP, AKAP13, DNAAF8, UBE2D4, SCUBE1, CYP4V2, SDSL, CYLD, APPBP2, HCK, HEATR5B, ATP2B4, TSPYL2, B3GALT4, FAM43B, F13A1, CTNNA1, C16orf86, FBXO32, FNBP1, SLC16A6, FGF13,
MYH14, COBL, OTUD7A, SIAE, DUSP10, PLPPR5, NR1D2, MYO5B, APOBEC3F, SLC35E2B, L3MBTL1, ANKRD34A, TNFRSF19, SELPLG, MKRN1, ABCA1, LONP2, ADAMTS18, ZFAND3, METAP2, TECPR2, MUC7, ERCC6, SMIM29, STK38,
TMEM150C, PLIN4, CHODL, MXD4, ARHGEF3, ZNF222, DUSP22, DUSP6, BCAS3, TBX3, SMIM14, BCHE, FZR1, HSD17B3, PNKD, ARHGEF38, COLQ, PRB4, GNG7, HOXA1, CYB5D2, ANO7, BTG2, DOCK4, DCTN5,
PRSS23, PABPC5, SGK1, DYRK1B, PTPRD, ANXA3, CREBRF, MUCL1, POU2AF2, ANKRD42, RBM11, ST3GAL5, NEBL, TLCD2, BABAM2, GAB2, CATSPERB, PLCD1, C1RL, RHOC, THBS3, LRATD1, C6orf89, BMF, MAPRE3,
ASCL1, SH3BGRL, NUMB, PLEKHA5, MOB3C, ICA1, PAH, MIMS2, SEC31B, RRAGA, CABS1, C20orf203, HSBP1L1, ARL15, NPPC, MASP2, SLC9A4, PIK3R3, KHNYN, STK32A, SNX1, UBE2Z, CA7, BCL11B, ANKS1B,
TBCK, PRELP, PI4K2A, RIPOR3, RNF150, H4C15, OGT, RHBDL2, TSG101, CCT6B, SHFL, FBXL17, KLF9, GRAP2, ANTXR1, SP100, MCTP2, SESN3, DYNC2I1, TPMT, BTG1, SVIL, SELE, SERINC5, ZNF223,
CCNJL, PINK1, INCA1, SDF2, WBP1, TNK1, ERBB4, CPA4, C11orf52, PRMT2, SFXN3, FGFBP1, KIZ, ZNF516, PCYT1B, SLC35B1, ABI1, CLCN4, NCSTN, RFX5, AOC1, TSPAN18, DENND2D, ARSG, COPA,
SRMS, AHNAK2, PCDH17, SPRY3, TMTC2, PON2, ZFYVE1, MCF2L2, NRBP2, FN1, TRIM5, PLS3, AGFG2, GPR37L1, RALB, FBH1, TP53INP1, BRINP1, ACSL5, LGALS3, TRAK1, LIX1, ZSWIM7, ZNF556, NREP,
SEMA3G, CRYBB2, RSPH3, SCG5, KAT7, PHLPP1, ZKSCAN2, DOCK3, AKR1C3, TRIM4, IL7R, COMMD7, LPIN1, KCNE3, SRGAP2, FOLH1, CCDC102B, PITRM1, ACTR10, DTNA, NEDD9, OAZ2, ANKRD24, MAOB, C12orf76,
DNAAF9, MYO7A, EXOC2, GSAP, TPD52L1, HOXB13, SORBS2, LETM2, ATOSB, ESRRG, SATB1, VWF, IL1R1, MISP, TANC1, IZUMO4, RGS11, HEXIM1, ZKSCAN1, KIAA0319L, ST6GALNAC6, CAB39L, PIK3C3, RIMBP2, DKK3,
CTNNA2, FBXL15, ABCC5, ARHGAP18, PRKN, ITIH6, NICN1, C1orf210, DGLUCY, NTM, CAPN9, UNC79, VASP, KCTD10, RGL3, CLIC2, SH3TC2, PIR, XDH, SRGAP1, DOCK9, SNTB1, VPS39, NUAK1, UGT1A6,
PARP8, GPRC5B, MBD5, ANKRD1, ZHX2, THNSL2, SLC7A8, CALD1, FAM111A, SLFN5, PLEKHB2, C1D, C19orf81, NBR1, YPEL5, ALDH6A1, MAP2K5, GPCPD1, TRAPPC6A, BCO1, TOM1L2, FBXO25, KIAA1671, YPEL3, OSBPL2,
JAK3, TTC9, TUBB4A, CST1, TNFRSF14, PATL2, SLC25A41, ANK2, TTLL7, LIMA1, PEX19, TTC8, NCOA1, ERMAP, TRPC5OS, MTMR10, NTN4, CCPG1, AKIRIN1, ARHGEF37, TARS3, ISG20, TFDP2, CIPC, ZNF217,
TAOK3, PATJ, MCCC1, ALDH1A3, ATP1B1, TMPRSS2, RIPK1, FHIT, C19orf12, LMCD1, TSPEAR, B3GALT2, SEPTIN12, SLC12A6, GRIN2C, ZNF3, FAM229A, KLHL24, OR5AK2, CASP9, MAGEA9B, TGFBR2, GSTM3, ACOX1, FBXL2,
VWA5A, SLC43A2, SMAP2, SDHAF2, EPN3, H2BC15, MMAB, ECHDC2, BLACAT1, AKAP6, SLC67A1, GGT5, GLYAT, TENM2, PNPLA4, FAT4, TMEM219, SERTAD3, ANAPC16, PTX3, ZNF827, HEMK1, OPTN, NRBF2, WDR26,
CAV2, PCTP, CFAP44, CHURC1, CCDC32, FABP6, ENPP2, ELF3, POLR3GL, LDLRAD4, KCND1, ZBTB38, TMEM238L, WIPI1, RGL4, ATXN7L1, CAPN5, RAB19, CTSK, LRGUK, SWT1, LAMA2, SHC3, AASS, SEC14L5,
FREY1, NAGK, PGPEP1, CMIP, VIM, MANSC1, ADH1C, SRSF8, CD59, NQO1, DNAJC12, OR52L1, PMP22, TRO, HADHB, NTRK2, CHGB, SPATS2, MTFR1L, ORAI3, CEACAM6, PMS2, TMPRSS5, HSD3B2, MBNL2,
CPNE4, MANBA, TP53AIP1, ZNF160, NDP, HERPUD1, UNC13D, CADPS2, TRAPPC3, RUNDC3A, GABRB3, GCNT1, ATXN7L3B, CAV1, ZIC4, SAMSN1, BSDC1, UBQLN2, TENT5C, CCND1, SPRED3, HTATIP2, NSMF, COPB2, FBXO9,
APLF, GNS, C19orf67, GARIN1A, ARLN, PHEX, ENTPD8, SEC61B, ZFHX4, HOXB9, LGR6, NBDY, IKZF4, IL13RA1, RWDD2B, LMO2, GABRG1, S100A3, SAMD9, SLC6A12, MAP1LC3B, AFF4, CDX2, ELOF1, CHL1,
PIGZ, LHPP, BMX, AKR1B10, PRKCZ, TFF3, ZNF155, BTRC, FAM13B, CPPED1, DNAH9, MMP2, EPOR, ALDH3A1, FAHD1, SNX29, MMP10, JUP, ALPK1, DNAJC18, MGST3, SEMA3A, AREG, TSC22D1, SLC2A11,
IFI27, UVRAG, EGR2, TCEAL4, WAS, ARMH1, COL4A5, FOCAD, CST4, TMEM59, PCCB, ELAPOR1, IP6K2, NRSN1, TBXAS1, XCL1, TRPM3, EXOC4, GOLGA8B, SUSD6, SBSN, DNAJC16, CBR1, EIPR1, GATM,
NHSL2, TNFRSF21, ERC1, MLLT3, HECW1, SOX9, KCNJ6, ATP6V1A, SGPL1, TCTN3, ADAMTSL4, CD99L2, GJB5, KDM5B, WNT9B, FOXL2NB, ODAD4, AP1M2, DUSP15, PNCK, KRTAP5-1, CREBL2, ARMC9, PLCXD2, MCCC2,
CATSPERG, CES1, FIG4, ANXA9, DHRS3, TPRG1L

Down-regulated or lower (349):
AATF, ADD2, ADGRG2, AGO2, AIF1L, AK2, ALMS1, AMOTL1, ANAPC1, ANKRD18B, ANLN, ANO6, ANP32B, ARHGAP11A, ARHGEF26, ARHGEF39, ARL6IP1, ARMCX4, ASPM, ASRGL1, ATP8B1, AURKA, AURKB, BEND4, BIRC5,
BLMH, BRCA1, BRI3BP, BUB1, BUB1B, BUB3, BUD13, C1orf21, CADM1, CALML4, CAMK4, CBL, CBX5, CCBE1, CCDC93, CCNA2, CCNB1, CCNB2, CCT4, CD46, CDC25A, CDC25C, CDC45, CDC6, CDC7,
CDCA2, CDCA3, CDCA7, CDCA8, CDK2, CDK5RAP2, CDKN3, CENPA, CENPE, CENPF, CENPI, CENPN, CENPU, CEP152, CEP192, CEP55, CHAF1B, CHEK1, CHRNA5, CIP2A, CKAP2L, CKAP5, CLSPN, CNTNAP3B, COBLL1,
COL4A1, CRKL, CTPS1, CTSC, CYB5R2, DCLK1, DDI2, DDX55, DEPDC1B, DHDDS, DHFR, DIAPH3, DKC1, DKK2, DLGAP5, DNA2, DNAJC5, DNAJC9, DPYSL5, DTL, DUT, E2F7, E2F8, EBNA1BP2, EIF4A1,
ELOVL2, ELOVL5, EME1, ENOSF1, ERBB3, ERLIN1, EXO1, EZH2, FABP5, FAM111B, FANCD2, FANCI, FAT1, FBXO5, FEN1, FKBP5, FOXM1, FREM2, FUT4, GALNT14, GEMIN5, GFOD1, GINS1, GINS2, GINS3,
GJD3, GMNN, GPC4, GPC6, GPR161, GTSE1, GVQW3, H2AZ1, HACD2, HADH, HASPIN, HAUS1, HAUS4, HAUS8, HIP1, HJURP, HMGB2, HMGN2, HNRNPAB, HNRNPC, HNRNPF, HPS4, HPSE, IGF1R, IGFBPL1,
IL17RB, ILF2, IQCJ-SCHIP1, IQGAP1, IQGAP3, KCNA2, KCNQ3, KIF11, KIF15, KIF20A, KIF23, KIF2C, KIF4A, KIFC1, KIT, KMT2A, KNL1, KNTC1, KPNA2, LAMA1, LBR, LDHA, LMNB1, LONRF3, LPL,
LRIG3, LRP8, LRR1, LRRC59, LRRC8C, MACROH2A1, MAP3K4, MAT2A, MATN2, MCM10, MCM3, MCM4, MCM6, MCM8, MCMBP, MCOLN3, MDN1, MKI67, MOXD1, MRPL18, MSH6, MTFR2, MTHFD1, MTHFD1L, MUSK,
MYBL1, MYBL2, MYO10, MYO3A, NASP, NAV1, NCAM1, NCAPD2, NCAPD3, NCAPG, NCAPG2, NCAPH, NCR3LG1, NDC1, NEIL3, NEK2, NELL2, NEURL1B, NFKBIZ, NIBAN1, NID1, NMU, NOM1, NOP56, NOSTRIN,
NPNT, NSD2, NUF2, NUP153, NUP205, NUP62CL, NUSAP1, ODF2, ORC6, OSBPL6, PA2G4, PABIR2, PALM2AKAP2, PARP1, PAX6, PBK, PBX3, PCNA, PCOLCE2, PDE8A, PDIA6, PDLIM3, PHF5A, PIF1, PLXNC1,
POGLUT2, POLD3, POLE2, POLG2, PPARGC1B, PPIE, PPP1R16B, PRC1, PRDX4, PRELID3A, PRIM1, PRKDC, PRR11, PRRG3, PSMC3IP, PTMA, PTPN14, PTTG1, RAB39A, RACGAP1, RAD51, RAD54L, RAI14, RANBP1, RAPGEF5,
RBL1, RBP7, REEP1, RFC5, RFWD3, RIMS2, RRM1, RRM2, RUMY1, SACK1D, SETD6, SFRP1, SHCBP1, SHISA2, SKA1, SKA3, SLBP, SLC16A1, SLC20A1, SLC25A15, SLC25A21, SLC27A2, SLC38A1, SLC4A4, SLFN11,
SMC1A, SNRPG, SOAT1, SPAG5, SPC24, SPC25, SPOCK1, SQLE, SSRP1, ST8SIA2, STC2, STRIP2, STXBP6, SYNE2, SYNE3, TBC1D1, TCHH, TENM3, TEX15, TFDP1, TFRC, TICRR, TIFA, TIMELESS, TMC5,
TMEM106C, TMEM209, TMEM97, TOP2A, TPX2, TRIB2, TRIP13, TTF2, TUB, TUBA1B, TUBGCP3, TXNDC5, TYMS, UBE2C, UBE2T, UBR7, UHRF1, UTP4, UXT, WDR76, WEE1, XRCC2, ZNF367, ZWINT
